BRD-K01762107
Homo sapiens, Harmonizome dataset LINCS L1000 CMAP Chemical Perturbation Consensus Signatures

Set type: small molecule perturbation
Association: gene-small molecule associations by differential expression of gene following small molecule perturbation
Measurement: gene expression by L1000 assay

Increased expression (244):
PAAF1, TMLHE, HLA-DRA, ACOX3, DCAF17, MPV17, ITGB1, CPLANE1, HLA-DPA1, PTGES3, NOP10, COA3, DERA, OGFRL1, NXN, ARMCX4, KRT37, BRIX1, SERPINB1, RPL23AP7, DET1, C9orf40, MRPS18C, ZFX, MYL9,
AXL, WASHC3, OR7C1, MCCC2, FOXF1, RAP1GDS1, SEC61A2, RANBP1, FSTL1, DNASE2B, CD53, HEMK2, GSAP, SLC22A4, QDPR, FOXF2, ZFP2, MINAR1, KANK2, ALPK3, VIM, AZGP1P1, ZNF639, APIP, DZIP3,
LINC01278, PNPLA4, AKR1B1, SMUG1, ALG8, LGI1, SH3BGRL, SPATA7, MUC7, ARHGAP15, DGKE, PUS7L, CD86, SLC13A2, FAM234B, VPS35L, COMMD3, ORC3, TBCE, MAGIX, CDKL3, FABP5, GPR65, HLA-DRB1, ZNF571,
CEP83, THNSL1, LINC00339, PRDX2, TBC1D19, SNHG20, COX6A1, CDKL1, PSMB9, HOXA2, B3GALNT1, RRAGB, WIPF1, THAP10, NOC3L, MYOT, LCP2, CD74, KL, SMARCAL1, LOC100130331, NEK4, GRSF1, MMACHC, CPLX2,
GRM8, ZNF484, CTBP1, HLA-DMB, MORF4L2, RABEPK, JCHAIN, HTN3, EEF2KMT, SLC22A11, PTER, TCEAL1, NUBP1, CNGA3, PDK2, CPB1, KCNAB1, FBXO40, SOAT1, ZNF675, S100A7, MRPS14, KRT4, TRMT112, MTHFD2L,
GPR85, CYB5A, MDM4, MAGEB1, LDLRAD4, PJA1, TMEM268, POP5, TNFSF12, MSRB2, FZD7, GLRB, LMOD1, DNAJC28, MAP3K20, SP140L, HTN1, MAP3K7CL, TRDMT1, MAGEA4, STK32B, GEMIN8, SLCO1C1, TEX13A, KLHL23,
DRC8, TLR7, MRPL40, LYZ, PTMA, SRR, ZNF280D, DUS4L, TBX5, CHRNB1, DPY19L2P2, EIF2B1, SULT2B1, EIPR1, PDLIM1, PLBD1, KLRB1, NACA2, FXN, COX11, STK39, PDE11A, SMIM2, TSEN2, CASD1,
CDKN2AIP, CCDC82, RPP40, HLA-DRB6, UBE2L6, TESMIN, NIPSNAP3B, SCRN3, FHIT, KRT10, MRPL49, GDNF, KCTD3, PDE12, KCNK3, ANAPC13, CPED1, GALNT7, COQ7, SLCO2A1, NXPE3, GALK2, VRK2, DDX47, ZBTB10,
CMA1, GABRG2, TOR4A, EPB41L4A, PGGHG, CASQ2, ATP1A2, LINC00939, GLOD4, HLA-DMA, LETM1, ROR1, SVIL, ARL2, SMR3B, APOC1, FST, CSRP2, APOBEC3B, MINDY3, ERAP1, MPHOSPH6, RAD51B, ZNF804A, BMPR1B,
ACADSB, TEX11, TRMT61B, CZIB, NLGN1, ERCC8, BMP2K, HMGN5, CYP2R1, PITX2, SLC13A1, AKIP1, FAM114A1, GOT2, GLIPR1, NPY6RP, ZMYND11, HLA-F-AS1, KRT6B

Decreased expression (255):
PEPD, CLASRP, ZNF768, KIFC1, TRAF4, PCDH9, KAT6A, CHD8, PHKG2, LMTK1, EGR3, BLTP2, MATN1, GCKR, UBE2S, NCOA3, DLST, GLDC, GTF3C5, GSTZ1, KDM4A, NOS2, BICRA, GARS1, SNRNP70,
SUPT5H, DOHH, PEX2, CLPTM1, POU2F1, PPP6R1, ZNF3, BCORL1, RGS6, OAZ2, LMNA, CLDN14, CCNL2, U2AF1, ILKAP, KIFBP, TNK2, FBXW7, GPRIN2, PI4KB, INTS15, PRPF19, KDM7A, HOXD11, PRRC2A,
RAD9A, CXXC1, ATP6V0B, RBM38, LSM5, EIF3B, CACNG5, PLLP, ZNF446, SLC6A20, EML2, PNMA3, SLC25A28, OR3A3, NECTIN2, TFF2, SGTA, IGSF9B, GBF1, CHRNA10, SYMPK, FLRT1, SMARCD2, MMP14, AAMP,
NCR2, KMT2B, UBN1, CCDC9, WIPI2, LGI2, YTHDF2, CCT6A, SEC61A1, HNF1A, SH2B2, GIT1, KPLCE, ATF5, SUSD6, MAPKBP1, CLSTN3, GFM1, SEMA6D, PTK2B, PTPN6, AKIRIN1, WIPF2, PYGB, SLC6A2,
TRIM15, SLC67A1, AVL9, CHAT, NDST2, INTS1, URGCP, TFF1, PSMD13, ATG9A, FUS, CHRM4, ATOSB, CEBPA, COL11A2, POU5F1B, TAF15, RAD54L2, TUT1, IHH, PCDHGA9, AMPD2, IGF1, TCAF1, KDSR,
LIG1, GABARAPL1, ASS1, MAP1S, LGALS14, TRIM26, CRYGB, WASL, ARID3B, TOB2, DAPK3, CTDP1, B4GALT2, ZXDC, RXRB, CSHL1, CORT, DEPDC5, IP6K1, SUPT6H, SLC12A9, CPTP, DCAF15, GPR173, UNC93B1,
TMEM151B, IGFBP2, APOH, OR2S2, TOX4, LRP12, AFG3L2, TSHB, CCDC47, REM1, CLN8, LRRC41, CHD4, CYTH2, POLD2, ARIH1, CDT1, CEP85, DCAF11, ATP5F1D, TMEM87A, LRCH4, TRIM28, KLHL25, STARD3,
TMED9, SMOX, NASP, PNPLA3, GAREM1, E2F1, CDC34, ZFYVE9, MGAT3, IL22, PRR36, GOLGA2, ADCY1, SF3B4, RBBP6, ELF1, MAPK8IP3, CIDEC, CEP76, DENND6B, PCDHB13, PAK4, DHX38, ZDHHC3, ARHGEF1,
TRAPPC14, SYT13, WDR62, GPR107, RUNDC3A, ZDHHC14, CCT3, DPY19L1, UVRAG, MYDGF, KBTBD2, PAPPA, DRD5, PLEKHM2, MTHFD2, MKI67, CSK, CCND3, S100G, ZNF701, ANK3, P3H1, MARK3, PNPLA2, NRBF2,
GPR137, TUBA8, DMTF1, ZC3H13, BAK1, MRTFA, SAFB, GNB5, FAM53B, TMEM259, BMP7, BIK, GABPB1, CTSD, BRD4, MEF2D, ATP1A1, CDK5RAP2, MXD3, ZNF646, COLQ, PGR, FIP1L1, GET1, RAF1,
PELI1, NXF3, PARP1, IL33R, INPP5B
